# ELOB

Organism: Homo sapiens
Source: CM4AI KOLF21J CRISPRi Gene Perturbation Atlas, Harmonizome

Up-regulated genes (272):
FAM162A, IRF2BP2, NAA60, MAPK11, H2BK1, FAM90A11, RGPD3, LOXL1, SLC2A13, CMTM5, LOC122455342, ACKR2, CT55, PGAM1, FAM111A, SCPPPQ1, USP15, NR5A1, HMGN5, CXCR6, LHX6, CCL5, PCDHA8, RPL10L, CBLB,
CYP4F22, CACNG1, DARS1, LDHA, HMX1, CDKN2C, BHLHA9, TEX38, CAPN14, RNF224, ENPP6, HIC1, PDK1, ZDHHC8, RNF148, CFAP276, SQOR, SNX31, KCNE2, C16orf78, LCP1, AZU1, TCL1A, EDNRB, LRRC70,
HEXIM2, FBXO5, TSHZ1, HEG1, KCNMB3, KLHL9, CXCR4, RESP18, PIGM, PLA2G5, AOC1, PTPRC, PLEKHS1, ZNHIT1, MAL2, FNDC7, COX7C, MAEA, ADGRG3, CYP8B1, OR2V2, NWD1, AIPL1, ERAP2, GDI1,
CC2D2A, ZG16, MT1X, TNIP1, ARFGAP3, TRPV6, SDSL, CDHR5, KRT222, ENDOU, GMEB2, LRRC74A, OR51E2, PGK1, LRRC75A, R3HDML, ZFC3H1, FAM131C, PCBP4, CATSPERD, YPEL5, CFAP96, GBP3, SMOC2, PTTG1,
MED4, HK2, EEPD1, HELT, SLC35B1, WFDC11, TRAF5, ZNF396, LMAN1L, ARG1, TAFA5, HABP2, AKR1B15, TRPC5OS, ST18, MAD2L1, OR2AJ1, INSRR, SLX1A, USP10, SEC61G, TMEM156, BTG4, RGS21, ZFYVE27,
SLC39A2, CACNB2, OR2A1, LHCGR, MSLN, RNF26, TPSB2, EZHIP, TMIE, MCHR2, UBE2G2, CREM, ZCCHC12, PRODH2, YBX1, HCRTR1, SLC12A3, PRKCQ, PROP1, NDRG1, TNIP3, OR2L2, BDNF, ZSWIM3, PRR18,
NCALD, GAS7, PSD2, CYP4A11, SIGLEC5, PCDHGB5, NXNL1, LRRC2, ZNF230, IL32, LCN12, OLAH, AGR3, IFNAR1, CD33, RPA4, SLC2A1, ANKS1B, CFB, HBM, C7, GPR33, APOA2, HTD2, TREML1,
WSB1, SLC39A6, ADAMTS20, NT5DC4, KDM5B, R3HDM2, SPDYC, PRELID2, POFUT4, RFLNB, TMEM255A, GOLGA6D, TACR2, GJB6, DNAH11, HSD11B1, SHOX2, CBFB, SMLR1, CLEC5A, CNOT1, SCO2, RAB21, CEACAM21, BARHL2,
AMDHD1, LRTM3, ARLN, RWDD2A, MXI1, TTC21A, ASTL, TRADD, THRA, VIM, TEX53, SMPD2, TUBB4A, APOL4, NR1H4, BNIP3, ORC3, SLC22A24, HNRNPL, GNRHR, HYAL3, ADRA2A, GAPDH, HTRA4, GRAP2,
GALK1, ATXN2, SMIM28, TPI1, RXRA, SEC63, TLCD5, GPC6, LY6G6D, MIF, SLC16A3, TENT5B, P4HA1, ADAMTSL5, MARCKS, SNX25, KLLN, DPF3, IGFBP2, SPDEF, IDI2, PPIP5K1, CHRNA1, OCM2, IMPG1,
PPFIA4, MCAT, SLC17A3, ENTREP1, ENO1, TAS2R13, KDM6B, THEM5, RNFT2, SPATA31C1, GPR27, GDF9, TNFRSF21, SLC6A7, TCERG1L, PLOD1, ATP6V0D2, OR7D2, ZNF566, SIGLEC14, RIMS4, CAMTA2
